# CPC014 SKB 24H-BRD-K52911425-10.0

Organism: Homo sapiens
Source: Enrichr library LINCS L1000 Chem Pert
Set type: genes differentially expressed after treatment with a drug or compound
Resource: https://clue.io/

Up-regulated or higher (34):
PGM1, PTK2B, TMEM267, GET3, CAPN1, NR0B1, KRT31, RNF34, TACC2, KIAA0753, INVS, ERG28, GP9, CRISP3, CYTH1, CRISP1, AGO2, ADRA2B, GAD2, TRIM13, CDK2, APOE, HCCS, ATP6V1E1, DERA,
RPL39L, BCL7B, ADRA2A, AGTPBP1, TMEM50A, PMM2, CRK, IL17RC, DPT

Down-regulated or lower (47):
ABHD2, AKR1B1, AKT1, ARPC2, ASRGL1, ATP6V0A1, ATP8B2, BMP1, BTD, CACNA1I, CALM1, CCDC81, CDKN2D, CENPC, CILP, CMPK1, CPNE3, CRYGA, CRYGB, CRYGC, CRYZ, CTNND1, CTSS, CTSZ, EML3,
ENPP1, ESRRA, GAPDH, GMFB, GRID2, GRN, GYS1, KIFBP, KIR3DL1, KRT12, MAPKAPK5, NOSIP, PCCB, POP4, RNMT, RRP8, SHC1, SNCA, SSBP2, STIMATE, TARBP1, UBE2J1
